GSE202434,GSE202438 3 V 11 TALAZOPARIB HUMAN
Homo sapiens, Enrichr library RummaGEO DrugPerturbations 2025

Study: GSE202434, GSE202438
Set type: genes differentially expressed after treatment with a drug or compound
Resource: https://rummageo.com/

Up-regulated or higher (1683):
EGLN3, ACD, CLASP1, SF3A1, PRR5, MTMR4, CD24, CEP104, SERINC3, PLEKHM3, KIF1B, PIGM, UPK1B, LGR4, NAXD, SOWAHB, POLR3D, CCNY, ABCF1, STK38, CNOT1, EIF2D, BLOC1S5, GGCX, DYNLL2,
FAM114A1, KLK8, PPP3CA, TMEM107, TECR, EPHB3, LPAR5, GAN, EPB41L1, CBFA2T2, ALDH9A1, SLC40A1, HEG1, TBC1D13, SYNGR1, QDPR, ATP1B3, MRPL9, PEX26, GALM, HIBADH, CHMP4B, HEATR5B, PELI3, KLHDC2,
SOS2, SEPTIN8, BRD7, HTRA2, JARID2, KHSRP, SH3PXD2A, MARCHF6, TAF4, ATP8B1, CLSTN1, BACE2, ADCK2, IFT70A, LTBR, RAB25, NLRP2B, ARHGAP32, TNFRSF1A, WDR70, SLX4IP, DSG4, USP11, KREMEN1, ERGIC3,
ZNF132, PRKD2, CCNYL1, CDC42EP1, FSTL1, SAMD9, BRD1, ARHGAP1, CYB5R1, CRAMP1, SASH1, MARF1, FBXO16, ANKLE2, S1PR2, DIAPH3, MTPAP, HSD17B4, PRR11, GNB1, RANBP9, CHST15, USP32, TENT5A, MIEF2,
SEPHS1, KRT15, ADD3, EIF4G1, NRM, LFNG, CDC37, ZNF445, SETD5, GATAD2B, RHBDD2, MEIS2, TSNARE1, UNC13D, DUSP11, ACSL1, RAI14, SLC31A2, DOK1, RSBN1, MPRIP, CPA4, OSTC, LYPD6B, PUM1,
ATF7IP, SLC3A2, DENND2C, CORO2A, LPCAT2, ZNF185, MYH8, KDELR1, NCLN, PPP4R3B, COPG2, AP2A1, PPP2R5C, NRBP1, LOC102724428, XPC, MKRN2, TTLL10, AHR, RNF167, CANT1, NAV2, EIF5AL1, ATP2B4, DUSP7,
APH1A, MAP3K4, DHRS3, SESTD1, UBE4B, IFI44, FUT1, IGSF8, PHB2, PRKCSH, INHBB, NBDY, TMEM127, PODXL2, TOX4, USP25, RAB11FIP4, AP1B1, SLAIN2, TMEM59L, JAK1, FANCD2, ESRP1, DCAF11, SEC61A1,
SORD, CRPPA, DAB2, FOXK1, SOS1, GRK6, SEC24A, TMCC3, PRCC, SLC20A2, TIAM1, BTG2, RPS6KA2, PPP1R26, XPR1, ATRAID, DRG2, SBF1, TIMP2, VPS72, DLST, OTULIN, CDPF1, PPP4R3A, PLEKHG3,
FOXN3, TBC1D17, ITPKB, NDST1, SIAE, USP43, MPP2, LGMN, SYVN1, ANXA8L1, C19orf12, HOXD13, NDRG2, KIF20A, LARGE2, SLC29A3, TMEM214, SVIL, BOD1L1, NAGA, CPE, RANBP3, RANGAP1, RAB5A, NOTCH2NLB,
VILL, TMEM201, BABAM2, IQCJ-SCHIP1, CLEC11A, LRRC59, PFKL, IFT172, DIP2B, BTBD6, TNFAIP8, GSTP1, PARP1, MYO6, PLEKHF2, MAPK1, OAS1, TEAD4, ARMCX3, CASP14, TOB1, CYP2S1, TOP2B, ATP1A4, SNX8,
PPAN-P2RY11, CLPTM1, DROSHA, CASP4, LYPLA2, GFOD1, CBX2, UBAP2L, HOOK3, ZDHHC9, IL20RB, FOXJ2, ANKRD13B, ZNF512, PRICKLE1, MCM7, EIF2AK2, AKR1B1, PTPRG, TMEM125, PCDHA12, CORIN, SLC16A14, PCYOX1, SLITRK3,
MYO1D, CRYBG2, PLEKHA7, AP2M1, TES, OSBP, CPOX, FBLIM1, ZNF282, APOBEC3C, CTNNB1, PLEK2, NRIP1, KDELR2, ADAM9, EIF2AK1, WNT7B, RBM17, TMEM98, BLCAP, BCL11A, ERC2, HBP1, SPCS2, CORO7-PAM16,
LARP4B, PCIF1, RXRA, RPS6KA4, DERL1, DHX8, HIPK1, ALG9, VAT1, MYBBP1A, SFXN3, POLR1D, OXA1L, NBR1, CTTNBP2NL, XG, LLGL1, MANF, BTBD7, FBXO7, PHLDB2, ABL1, FTO, ATP6V0D1, TBL2,
EHD2, MBOAT7, PCNX2, MLF2, ZNF615, OLFM4, BMP8B, ITPKC, RHOD, EXOC6B, RPL15, ADAM15, RIPOR1, PDE4DIP, HCFC1, KRT80, CDC42BPB, ARHGEF40, ANXA3, MCC, DGCR2, TSC22D1, RETSAT, PHLDB1, MBOAT1,
CRNKL1, SRP68, CHIC2, NAGLU, PI4K2A, NRF1, MSX2, PPP1R13L, AGPAT3, PTPRA, HM13, PSME4, PANK4, IFT70B, PNPLA6, CPVL, NPPC, PTK2, ASF1B, POM121C, GJA1, FUT3, ADCY7, GTF3C5, FXYD5,
AMOTL1, SERINC2, ARAP3, BTBD3, CHORDC1, SMARCA4, LUZP1, SLC19A1, ABCA2, CABIN1, REPS2, RASSF3, KIAA0586, MPG, USP42, PGAP6, FAM120A, UBE3A, PACS1, MORC3, PRRC1, DR1, LMO4, DIP2C, MSN,
SPTBN2, LPXN, MAPRE3, CLDN23, LPCAT1, CTPS2, TRAPPC9, SKA2, CNOT12, ZNF598, ZNF883, BIRC5, GPR39, SLC37A2, PRDX2, EMC4, CLIP4, KAT7, MAD1L1, MAPK8IP1, PTGFR, NDFIP2, PGRMC2, CCNG2, SPRR3,
GORASP2, HDGF, BTN3A1, ALDH3A2, USP22, NATD1, MEAK7, ANKS1A, DHRS1, RAB40B, SLFN5, HCAR1, TAGLN2, CLEC2L, CCDC6, DTX2, LMBRD1, CDH18, PALLD, PGAP3, AIF1L, NDE1, SERP1, ACOT11, RNASET2,
APOBEC3B, SMARCC2, QSOX1, SUGCT, SNU13, ST6GAL1, SLC9A1, PDK2, RIN3, HOXA1, WASHC5, ZMYND11, PI4KA, TSPO, TINAGL1, EPCAM, ETV6, TKT, MATN2, SERPINB13, MCM3AP, TRANK1, CERT1, TXNIP, NUP153,
NPC2, NPRL3, PAN3, COLGALT1, NOA1, ALDH2, NAA11, HERPUD1, NFKB1, CCND1, GMDS, SCRIB, GSDME, MRPS18B, FGFR4, TM9SF1, ABHD4, FRMD4A, RRAS2, SETD2, NIPAL3, BPGM, ETV3, PTBP1, CYTH3,
ATP6V1B1, SH3BP1, IGF2BP2, CLN8, INPP5K, RPUSD2, GLYAT, TAC4, ALDH1A3, NBEA, ACTN1, ICOSLG, FYCO1, THEM6, WNT7A, ZNF804A, MKS1, SFT2D2, UGT1A6, RBM38, USP7, PCDH1, EFNB1, NR2F2, ADCY8,
APMAP, EXTL3, PPP4R3C, LYRM4, KIT, STAU1, SP8, HLA-DMA, UST, ZC3H18, JOSD1, ASAP3, ARHGEF10L, GPR107, USP6NL, DLL1, PLD6, TNFRSF11B, DGKA, TARS2, ZNF584, TTC7A, SLC7A1, SOWAHC, KDM5B,
GRID1, CEP170B, FKBP7, SEPTIN3, PKP2, REEP4, TMEM184A, XPO7, OAF, ITPK1, EZR, EIF3B, ZNF142, KAT6A, REL, PPP1R18, EXPH5, ZNF274, ELF5, ZNF766, FAM8A1, DIO2, ACADVL, SSRP1, KLF5,
SHMT1, HRNR, TMEM184B, GPAA1, CLIC5, BHLHE40, PDGFA, PINK1, GATM, SCAF4, SNX27, TYW2, TRIM16, HTR7, ELK4, INTS9, PABPC4L, RIN2, SACK1D, LGALS3BP, KLF10, MEGF9, GLTP, SF1, ZBED4,
H1-2, GSDMD, DLG1, SORT1, MRPL4, RPS6KA1, TSPYL5, ANKRD13A, TMEM45A, EPHA4, SLC35C1, RHOBTB3, INAFM2, USP5, ADNP, PLEKHG5, ZIC1, CFAP263, DTD1, HSPA1B, EIF1, AXIN1, GINS4, MIA3, ACSL5,
SARAF, STYK1, DHTKD1, REXO2, SLC44A2, TUBGCP3, OSBPL3, PATJ, PAQR7, SAMD5, CAB39, KIAA1217, RRP7A, EHMT2, HGSNAT, GBP2, IKBKE, THOC6, IGFBP4, TMEM43, HID1, ZBTB4, HBE1, CDH15, RFX2,
PIGT, RNASE12, MYH10, EIF3L, IL17RC, PLBD2, PCNX3, RGS9BP, TNFSF10, NFATC2, HNRNPD, HADHA, OLFM2, PALM2AKAP2, THRB, BRAT1, TMEM40, ZNF324, RNF169, SH3RF1, SLC35F6, TK1, UBE2I, APOL1, TIGD5,
OTUD7B, CDYL, CEP112, RBSN, AKNA, TYRO3, TBC1D10A, PGRMC1, PAPSS2, EHBP1, HAUS4, MFAP1, ARHGEF7, OXR1, ARL5B, L3MBTL2, DSC3, MMEL1, MARCO, PHGDH, ACP2, CLDN1, DPP3, DEDD, MAP4K4,
MFSD6, WIPF2, PLAGL2, TUBB2A, ADGRF4, SMG6, TOB2, PLXNA2, EFEMP1, PRSS16, RAB1A, TNKS, KLHL13, PYGO2, PPM1A, FUT8, CHD8, CPSF1, RAB10, EXD2, AARS1, P2RY2, ARHGEF26, KPNA2, DHRS7,
TET3, FOXM1, BROX, HADHB, NMT1, SCPEP1, TNK1, SH3PXD2B, SLITRK6, ADM2, CNN3, BMF, MTAP, ATP10D, SAMM50, CMIP, CWC22, SACK1G, BTN3A3, KLC1, MANBA, SPAST, ARFGEF1, RAP2B, LRRC8D,
KCNS3, SLIT2, SH3BP5, SLC35A4, TBC1D16, RAP1GAP2, AP1M2, PCBP1, SCARA3, ANTXR1, RND3, BAHD1, LAMP1, LAMA4, CTNNA1, ARHGAP35, IFNAR1, VASH2, CHRAC1, FOSL2, TFEB, GBA1, KDM3B, CXCL16, RAD23B,
SURF4, RPN2, CDCP1, NOP9, PLA2G15, PIK3C3, YPEL2, ANKRD65, TELO2, RBM14-RBM4, ATP13A2, PLAAT3, YIPF3, SND1, PROSER1, CCAR2, FARSA, YLPM1, ALOXE3, PTH2R, KLK9, PPARA, BUB1B-PAK6, GFUS, WBP11,
HIP1R, LRP10, CREBBP, CDH24, CAPRIN1, KBTBD11, UBL3, SPPL3, DHPS, IQSEC1, SMARCC1, MMUT, ASH2L, DSG2, MAST4, MTMR12, DENND1B, HYOU1, GABARAP, SELENOP, STK24, STARD13, RRP1B, ZNF687, NELFB,
ALDH7A1, FBXO32, MTOR, FDFT1, AMOTL2, CSNK2A2, HTR2C, SFRP1, BPTF, BATF, PELP1, USP19, TSKU, SMG5, ERCC5, MAPK1IP1L, SUSD6, ZNF827, CHST11, C17orf113, TMEM131, MAPKAPK3, ANXA1, ERBB2, SAV1,
PICALM, KIAA0040, RBM15, MED30, DYRK2, WWC3, MAPK14, MDFIC, SLC8B1, TFAP4, PPP6C, CDK14, PRMT2IP, AAK1, YIPF4, RNASE1, PKP1, DCAF10, RAB29, N4BP1, PJA1, PORCN, SGPL1, ABRACL, RAB15,
NDUFV1, ALDH5A1, DDX6, NAA60, KHDRBS1, MAP2K6, GOLPH3, NHSL3, ALPK1, PTPRR, TRIM62, CALD1, GOLGA2, POU2F1, ANO1, ZNF516, ALG12, ACKR3, GLB1, MT1X, TCF7L1, PWWP3B, UBXN7, PPP1R10, CTNNBL1,
TGFBI, AGO2, NCOR1, SYTL3, LATS1, KDM1A, WDFY3, PSEN1, RARG, PPL, ELAC2, SLC25A23, SMURF2, SNCA, KRT1, TM9SF2, PTGES, RNF168, S100A14, PRCP, KIAA1549, GPRC5A, FOXO1, APOL6, TRAK1,
IFI30, RPRD2, ANKFY1, PIGS, ZNF410, KDM2A, PDS5B, CDIN1, MAML1, MACROH2A2, CRTC2, LAMC1, CTDNEP1, FARS2, EPAS1, FAM171A1, NUMBL, MARK4, CARM1, NUP62, EIF3H, RPL14, DTX3L, TRIO, IL4R,
KDF1, MB21D2, DNAJC5, CYFIP1, XAB2, ANK3, COQ8A, SLC52A2, RPAP1, POLDIP3, ATP9A, RPUSD3, ZC3H13, PNPLA4, UBE2V1, C1orf115, MANEAL, RAB11FIP1, NEDD4L, NCOA3, TEAD3, HIVEP1, CREG2, MST1R, CDK12,
PSMF1, EPN3, ILF3, CLPTM1L, CSRNP1, EMP1, KDSR, EIF1B, ZNF606, GRK2, DDX27, GPR108, FHOD1, CNTN5, LPP, HIC2, GOLPH3L, EVPLL, GANAB, PLEKHA3, TTC38, TSPAN2, AP2A2, SSH2, CCNI,
DUSP10, LYPD6, BTN3A2, RNF40, LTF, STING1, CCDC3, ARL4A, SLC37A1, ZNF91, HNRNPM, ADAMTS16, TOP1MT, TRIM27, JMY, VPS37C, ITLN2, FGFR3, RIPK4, SUMF1, ADAR, PPP1R11, SIRT6, SNX30, TBC1D5,
PDIA3, HPSE, COBLL1, MAML2, TAF3, RCOR1, CASKIN2, UBE2O, FGD1, NDFIP1, TM9SF4, RHOV, AEBP2, HLA-A, SMIM30, ATG9A, H4C15, DNMT3B, CDC42BPG, KIF1C, SPRR1B, DPRX, NIPBL, IGSF3, TNFRSF21,
INHBA, GTF3C2, OR8G5, DOP1B, TSPAN14, CRIPT, EGFR, THBD, ARHGEF16, ADGRF1, MGAT4B, HNMT, PABPC4, OAS3, PCDH7, TNRC6B, MANSC1, MX1, SEC24B, PDLIM5, FBXO25, PSME1, GTF2F1, ARAP2, GRTP1,
ROCK1, CDC20, LGALS9C, KDM5A, ARHGAP8, SETD1A, PARD3, KDM2B, HSPA5, PXDC1, PNKD, IGF2BP3, LYN, ATP11A, PXDN, SF3A2, CEP350, PIGU, SLC12A6, CLDN7, BCAT2, OSTF1, RRAGA, ACOX1, PAX9,
IL18, CLCA4, PLPBP, EFTUD2, PLCD1, ARHGAP42, RBMS2, TLX3, ZNF446, FOXN1, EIF2AK4, PDIA6, RNF44, CREB3L2, DOCK5, CDK2AP2, CLSTN3, ERAL1, GLT8D2, KIF18A, CLUH, BBOX1, VPS39, DAXX, NAT10,
ATXN10, FOCAD, UPF1, RPS6, WDR48, SLC15A2, AFF1, ZFAND5, PFKP, TUSC3, INAVA, SMARCD2, COPA, FAM234A, VPS53, DPEP2, PRKCA, MSTO1, SPRYD3, IRX1, C8orf33, IQGAP3, EPS8, RICTOR, SYNGR2,
DHX38, RCC2, HECTD3, ERC1, REXO4, TRIM2, NR1D2, MAP2K3, CHML, SAP130, ZNRF3, ARHGAP5, PJA2, F11R, CD9, CNNM4, COASY, ANKRD11, TCF19, FRMD6, SPECC1L, HSPA1A, RASA4B, CHD4, ECSIT,
ECM2, MAPK13, FOXP1, ZFP36L1, ANP32B, TIGD2, VPS18, ANKEF1, CDT1, B4GALT1, RELA, SHROOM3, PAFAH1B1, PPP1R14C, ARFGEF3, NCOA6, TSPAN12, VIPAS39, HLA-F, ERP44, STX6, ELF3, PPDPF, TP73, WNK1,
EFNB2, MCL1, LHX5, SNRNP200, RNF39, PDCD6IP, COPG1, UNC5B, NSD3, ZDHHC5, RBL2, ASPSCR1, CCNF, RUNX1, BAG4, BCHE, CCDC97, MAP4, KATNB1, SCEL, NXPH4, SEC31A, OSBPL7, RASAL2, BBS9,
MCM5, AGBL5, TLR2, DNAAF5, MTURN, AHCY, PAWR, DAAM1, VPS13D, NIBAN1, LIMS2, KIF26A, FBXO11, EEF2K, GAREM1, RNASEK, CINP, HNRNPU, NCSTN, SH2D4A, HAAO, GNG4, ZNF512B, DENND4C, NCAPD2,
SKI, MLKL, TFAP2A, SEC24D, NR1D1, SPTY2D1, RNF149, FBXO3, ABCF3, RAVER1, ATP2A2, CUX1, NRGN, PMP22, NBPF4, MAB21L1, DCAF7, VPS4B, SRSF8, SUN1, CFAP251, GREB1L, REPS1, LRRC1, COMT,
RTF1, DCAF5, PSMD3, PPP2R1A, MTUS1, THADA, LITAF, MED15, SLC27A4, NOC2L, DCTN1, MPZL1, MED22, PLAG1, TACC1, FNTA, SLC1A4, PRRG4, S100A2, RREB1, AMIGO2, BDH1, EXOC3, TTLL12, MYO10,
BTG1, AP1G1, LRFN1, KLC3, IFNLR1, TBL3, OLFML2A, OLR1, RTCB, GSK3B, RBM47, VGLL1, ALS2CL, TSC22D3, AMFR, ANXA11, TMEM109, CAV1, ILRUN, RNF216, SAMD4A, MT2A, CTAG2, TFAP2C, SLC12A2,
FA2H, ATN1, GPR153, SEL1L, FZR1, LMO7, TENM1, ZNF629, ZBTB43, ANKRD18B, GATAD2A, LRATD2, GCNT1, HLA-E, SLC23A1, BCL7A, DMKN, GLG1, DICER1, GPRC5B, CD55, KANSL1, ZBTB12, ASB13, RAPGEF5,
ERBB3, SNX17, TRPC4AP, JAGN1, H2BC5, CT45A10, PTK2B, BRD3, LRRC8E, PMEPA1, JDP2, PFKFB3, SPATA2, SLCO3A1, NEURL1B, ZNF488, MORC4, DNMT1, PRPF38B, FAM107B, CNTNAP4, KIAA0930, RNASE7, BIN3, SRCAP,
TPX2, BCOR, TRIM59, ERLIN2, SNX18, TET1, MYO1B, CRISP3, MLLT1, PTPN14, PDHX, MED25, FAM3C, PPP2R3A, CFAP20, RTL10, PEA15, IL1RN, HLA-C, MYORG, SDHA, FTSJ3, MTARC2, PPP2R5E, WDTC1,
CARMIL1, TSC22D2, LMTK2, SCD5, TEAD1, STRN, PDZK1, OPTN, PRKCI, STARD10, PLEKHM1, LRCH1, HECTD1, DPYSL4, GALNT2, SELENON, GPN1, EDIL3, MAGEA4, CLEC16A, LOC102724023, GTPBP1, NTN4, TRIP11, NKIRAS2,
NGF, SIK2, FLOT2, ARID5B, FGFR2, CT83, PDPN, RNF144B, SNW1, POLD1, PHKB, HEBP1, CDC42EP3, CYYR1, KLF3, KCMF1, IL10RB, WASF2, PRPF6, CELSR1, LSR, SLC2A1, LMNB2, MFHAS1, GJB6,
ANKRD17, LASP1, VAV2, PCDHGC3, FUCA1, ELOF1, AURKB, ACTMAP, APP, TLN2, TAB3, PACSIN3, GID8, ANKRD50, FEM1B, SDC3, WNK2, ARF1, COL4A6, KLHL36, MED24, VWA8, RPL5, CCNK, SF3B3,
GABARAPL1, POM121, KLHL24, USP47, CYBRD1, FOXO3, STT3A, DIAPH1, FLRT2, FBXL17, KLF13, TALDO1, RBM23, WDR83OS, UGT1A10, TPD52L1, PPM1G, CAMSAP2, PTGFRN, SQLE, FAM117A, CTSH, PTPRK, TMPRSS11E, TPRG1L,
KIAA1671, ZC3H3, ATP6V0C, OSR2, GPNMB, UBE2H, PATZ1, MMAB, SF3B2, JPH1, FAM78A, ZFP64, GMEB2, SLC1A5, SERINC5, NGB, B4GALNT3, ARHGDIA, VARS1, TROAP, EMC10, CBR1, TCTN2, LIMCH1, MTMR3,
SLC19A3, DISP2, GTF2I, IVNS1ABP, ADCK5, TDRP, DLC1, SETDB1, ITLN1, PRKAB2, LONP1, PTPN1, HLA-B, TRIM25, FDXR, RNPS1, PDCD4, TOR1AIP2, C1RL, USP36, RAB6A, PAIP2B, TAX1BP3, VANGL1, RFT1,
PACS2, BRIP1, SSBP3, G6PC3, JPT2, TRIB1, TMEM63A, DDB2, MEST, EPC2, SRGAP2, SIPA1L1, THSD7B, MARVELD3, ARHGAP25, TLR6, TMBIM1, TRAF6, KIF13A, TBC1D22A, PRKCD, MORC2, RETREG3, SMTN, ZNF652,
MPZL2, BNC1, CARD14, ITGB8, DDX53, SAFB, KIF18B, TMEM117, EFR3A, FGD4, SETX, H3C7, NAALADL2, ATRN, PCBP2, HDLBP, ASCC2, GNA15, FOXP4, RUNX2, TPM4, EXT1, RALGPS2, KLHL26, GYS1,
H2AC6, APLP2, SMARCA2, LRRC8A, RALB, IRF6, MISP, USP9X, DAGLB, NUP214, IRS1, SERPINB8, UBQLN4, ATF6, GAREM2, ADGRG1, TXNRD2, PLSCR3, CSTB, PDGFC, CHERP, FLII, MKRN1, ZNF704, BLTP3A,
NLGN4X, PPM1B, H3-3B, MAP7, FBXO34, SHKBP1, SEC16A, PRXL2B, SMOX, PYGL, GPATCH8, GNAQ, CDKN1B, JAG1, ESYT1, ELAVL1, SALL4, UBE2L6, CABLES2, COMMD7, EXT2, MOB3A, PLEKHA2, MAST3, GNA12,
CRKL, SORCS2, WARS2, RBMS3, SEMA4D, TRIM44, RADIL, AMTN, DVL3, NSMF, CTNND1, HOXA13, RPN1, ITPR3, DLGAP4, P4HB, DNAJB1, CTSA, HELZ, CTDSPL, DOCK6, CTSV, CC2D1A, PREB, HOXA10,
RNF10, EFNA5, ZNF618, SPTLC3, CNN2, TBC1D10B, PYCR3, RTL6

Down-regulated or lower (900):
TCEAL1, RAB31, PTPRJ, TRPS1, EZH2, FBXO6, RBM3, CDCA2, PHF10, MYBL1, SNAPC5, IBTK, COL26A1, RNASEH1, EEPD1, MYADM, ARHGEF6, COX6B1, UBXN2B, ENOSF1, ZDHHC17, BIRC3, EMP3, HEATR3, GALNT1,
APOC1, PCBD1, MRPS34, HILPDA, RASSF3, KAT2B, EIF4G2, PDCD2L, RAD17, NGRN, MICOS10, LRRC28, ZDHHC14, NME4, WSB1, ATP5MC1, SAXO6, MRC2, RHOG, LONRF3, LYPLAL1, HMG20A, SECISBP2L, ADA, COPRS,
SNRPA1, TSPAN15, VCL, PTGR3, ADIPOR2, NBPF10, JADE3, CCNG1, MRTO4, POC5, CYB5B, CLCN5, PDZD11, ZNF117, PPIH, NPHP3, MALL, QPRT, FANCI, MAP1B, CLTA, METTL5, NOP10, SUMO1, DYNLT2,
VMP1, KCNA2, SMIM3, KNTC1, FGFR1, SSBP1, CEP57L1, TFPI, FUNDC1, NFKBIE, GNG11, EFCAB13, OSGEP, ABCG2, NRP1, SEC14L1, SRPRA, DNAJA1, SMPD2, CCDC82, DRD2, RUVBL1, VOPP1, HOXB9, PFDN6,
CARD18, PLCE1, RPP25, PPM1L, DECR2, MAP2K1, EIF2B3, RNF146, EFEMP2, MRPL20, ENTR1, NDUFS4, ZCCHC7, NOP58, MT1A, BBIP1, UBE2Z, ZNF320, ZNF891, ASCC1, TBCA, LANCL2, LIF, MRPL32, ERMARD,
PHLDA2, CCDC107, TMPRSS2, CENPK, DYNC2I1, CEP43, TMBIM4, SMIM14, ATP6V0E1, LYST, COLGALT2, SNX14, MXRA8, POLR1E, IRAK1, ZWINT, RAB11A, CHPT1, TSEN34, OSMR, ATP5F1B, MYPN, SLFN13, POLR2I, XKR7,
SH3BP2, FYRD1, UBFD1, PAQR3, GSN, DNAJC27, ZNF514, POMGNT1, NOP56, CENPV, RASL11A, MRPS16, TMEM26, MPHOSPH9, BMP5, KRIT1, MRPS15, ATP5MF, FBXO22, COL18A1, CPM, CHD6, PCDHB11, SELENOS, GALNT15,
STMN3, SDHB, DEPTOR, SHH, SLCO4A1, DYRK1B, TUBE1, HMGB3, MRFAP1L1, DDIT3, BTN2A1, RGS17, NT5C, WDR55, PNMA2, COX7C, EME1, MMD, LLPH, CCDC167, PSENEN, ARL2, SUCLG1, MTG1, PLCH2,
GSTM3, ATF5, PARPBP, NTSR1, TMA7, ZNF354B, TRPA1, PTP4A2, CIMAP1D, CARHSP1, PHF7, LLGL1, STK17A, GP1BB, KHDRBS3, SEMA4B, RSRP1, CHDH, THOC2, ITGB5, USP45, STEEP1, CCNH, FGFR1OP2, SNF8,
HECW2, LOC102724652, DENND5B, CMSS1, NME5, TRNAU1AP, RBM39, ZNF146, PTPDC1, DPY19L2, CEP63, RTL5, MESD, VEZT, C10orf88, TP53I3, TSLIG1, PAM16, PRAME, TNNI3, IFRD1, COX7A2, NEU4, TAF1D, RGPD1,
THOC7, TAF9, PHAX, SNRNP25, NUDT2, DRC10, MC1R, MAP3K20, ELOVL2, RNF214, NASP, SLC4A7, GALNT11, GOLGA8B, ASRGL1, DYNLL1, CHI3L2, UBXN2A, CREBZF, TRIB2, TRPC1, ZP3, METAP2, EEF1AKMT2, TNIP2,
TNPO3, BCL7B, ARHGAP4, LARP7, IFITM2, PPP1R14A, HSPE1, ITPRIP, DDX17, CES1, ATP5PD, CCDC88A, OSBPL10, S100A6, CCNP, GDI1, INPP5F, THNSL2, HECTD2, ZNF621, BUD31, NR2C1, ST3GAL2, VMA21, CHN1,
CACNG4, SYNM, LUC7L3, ZEB1, SREK1, AK2, ODF2L, ANXA7, RBBP8, CARS1, PRDX3, HSF4, GYG1, RNF145, EIF4G3, CKB, SERF1B, NME1, ARIH2, TRIM21, TARBP1, BEND6, TSSC4, CYP20A1, PPP1R1B,
RPL39L, TIMM23, ELP6, ZWILCH, RRP36, RGS20, KIF20B, ATAD3B, HOXB6, EEIG1, IL13RA1, PDE5A, HS1BP3, SH3KBP1, ZNF527, LYAR, PNISR, EEF1B2, SNRPE, ZPR1, ZNF260, TEFM, ZNF181, AIFM1, CD70,
PLAU, RAB39A, ABCC4, NDUFAB1, OASL, FAM219B, MMP24, CHST3, SF3B6, ANP32A, REXO2, CHCHD2, CAPZB, NACA, LARP1, HSBP1L1, BORCS8, CA13, YEATS4, MERTK, CBX1, ICA1L, RPUSD4, MTFR1L, KRT8,
GSPT2, PREX1, ZNF587B, CTBS, NSRP1, VPS35L, ZNF736, CHSY1, RPSA2, ZNF354A, SLC35B2, PSMD13, TAF12, STIM1, CZIB, PBDC1, ATP5MK, SHLD2, PPIA, MEA1, SEC11A, CRAT, PRR13, ZNF566, CCNJ,
CAPRIN2, CMTM4, STAT5B, UQCRB, BAIAP2L1, AP4M1, MYEF2, B3GNT7, RAB24, NES, ZNF589, PIK3R3, IGF2BP1, ALS2, CCT6A, APOE, DNAJC8, IRAK2, COA4, WDR11, RAPSN, SIRT3, REEP3, TMEM216, INTS6L,
UBA2, FAM89B, SOAT2, C1orf52, TFPT, COL9A3, SOCS2, TP53I11, EIF3K, KRT18, RASGEF1C, CDKN2AIP, WWTR1, TRIM6-TRIM34, HINT1, HERC4, SYTL2, CDCA5, NFKBIB, PIP4P2, WDR73, SMAD2, UQCC5, ZNF558, CHKA,
RPF2, DKK1, PRG2, ZNF511, TBCEL, BMERB1, SIGIRR, HARS1, PRKAG2, NAP1L4, HAX1, COMMD4, ATP6V0B, RAP1B, POLR2G, ACER3, ARHGAP29, LMBR1, ITSN2, NUP107, CD40, AIRIM, MTFR1, CDV3, METTL8,
NRSN2, PDE6D, IKBIP, ZNF75D, UROS, SIRAL1, STX1A, AGK, ATP5ME, STRADB, MED29, SMAP1, SPAG5, NDUFB8, EID1, ADM, MAPK11, PSPH, SNX3, TCF12, CEP164, DBI, PLEKHH2, AVL9, CFAP300,
PDCD2, ZNF485, JAM3, ZNF607, SYT9, ZBED5, LSM8, BHLHE41, TPM2, CAPN2, RNF14, AGR2, CLVS2, CTPS1, EPDR1, COMMD3-BMI1, BCL2L10, RAB6B, COX5B, RP9, COX17, PRELID1, OAZ2, PARP6, PIKFYVE,
CLDN10, HOXC8, ZNF780A, FAM228B, SPRY1, BTAF1, FKBP1A, ASPHD1, FASTKD1, CTR9, HSF2, DPY19L1, TSPAN4, PSMA2, KLHL4, MT1E, ECD, SERPINB1, ARPC3, SDC2, SFTPA2, IL17RB, PRPS1L1, DNAJC2, KRR1,
ERCC8, STX3, IPO7, FBXO27, PDHB, EID2, NTAN1, ZNF738, OGFRL1, PIM2, ZMAT2, RAP2C, CYB5A, RPL7L1, NDUFA12, MICB, LRRC40, ZNF195, UQCRFS1, CYSTM1, GPIHBP1, SLC9A7, TOMM22, PLP2, SHC1,
UBA3, STARD3NL, CALCOCO2, TMEM18, ANAPC16, LMLN, CCNL1, ADSL, NUDT11, ATAD2B, SLIRP, GSTO2, UGDH, CKLF, SRSF11, PFDN5, KCTD7, CSGALNACT2, ELL2, ZNF90, GTF2H5, NOL3, MRPL58, NDUFS3, STAT3,
FBXO17, YBX2, TRPM7, COLEC11, CCT2, RNF130, ANTXR2, PHLDA1, SKIC8, CMC4, LPIN1, GBA2, DYNLT2B, CAPN5, SLC29A1, CD99L2, ACOX2, IFT25, KCTD14, PFDN1, TM4SF1, UQCRH, PAF1, WDR27, ICE2,
NIPSNAP2, PABPC1L, USP12, MRPS17, NUP98, SLC25A21, RHOF, RIC8A, SHTN1, ZFAND6, PLCXD1, PF4V1, EML6, NAA40, HMOX1, HOXB8, PEAK1, HSD17B10, ULK3, CD63, SEMA3A, DRAP1, TTLL7, ITGB1BP1, SYP,
SH2B3, ZNF331, ERO1B, MUSK, ANAPC7, KCTD6, ZNF365, EID2B, MEDAG, GNG5, MRPS23, NAA10, CYB5R2, STBD1, WDR12, ARL4C, LDLR, DUSP12, FADS2, UBE2D4, ZNF175, SS18, RASSF8, PRKD2, HSD17B4,
WNT9A, MRPL12, C1orf216, SH3BGRL, SOCS6, ARSJ, POLR3G, NXT2, S100PBP, GRHPR, SLTM, ZNF32, GDF10, MAPK6, TARS3, MAT2A, KRCC1, CNDP2, AFAP1L1, EPB41L5, COPS5, FAM177A1, ZNF780B, POLR2H, GULP1,
RHPN2, HUS1, UTP11, OGT, SLC50A1, STX2, DENND5A, CCDC14, ENO2, SERPINE1, GATA5, MAP3K7, RWDD4, CFL2, TRPT1, ELANE, TMEM147, MVP, NR2F1, TOMM5, REV3L, RHEB, SPATA6, DBF4, CSF1,
MOSPD1, STYXL1, TXNL4A, NDUFA1, MIX23, KCNB1, TBC1D8, COL11A1, IDH2, TBC1D12, NEMP1, SFXN4, SENP1, EML1, C17orf75, PSTK, CLK4, FKBP10, PIGB, ZNF521, PNLDC1, ZFYVE16, ZNF593, PSMA4, SCRN3,
AK6, WASF1, DCTN5, ARNT2, MAD2L1BP, ICAM1, MRPL18, AFDN, ZNF546, PIGX, HOXC6, STOM, CSPG4, E2F5, UPP1, GTF3C6, ENPP1, GNE, PHC2, NPM1, GDNF, TIMM21, RBFA, CHFR, EVA1B,
CUL1, PON2, ITGBL1, MRPL11, HOXB2, ETV5, SLPI, HOXB5, F8, NGEF, IRAK4, HOXB3, ARRB1, TRMT112, SUPT5H, MRPL41, SNX24, HYLS1, OCLN, IDS, FOXRED1, CCNL2, MACF1, UACA, DMTF1,
MYL12A, SLC25A43, SNRPN, ATP5MG, DDX1, TIMM50, GTF3A, CSRNP2, GOLGA8A, PPM1E, AAGAB, MITD1, BTBD1, NDUFAF2, SPDL1, ORMDL1, FAM50A, GTF2H2C_2, FBLL1, CEP152, PRC1, NUP43, AXL, PDCD5, ZFP82,
ADGRG6, CRIP2, TBCB, SMC6, ZNF692, ELOC, UBE3C, ZNF708, TMEM150A, EOLA2, CUTC, MNMIP1, OOEP, EXO5, DTD1, SEC11C, UGGT1, COX7B, TLCD5, COPS8, LGALS8, FZD4, CCZ1B, CHCHD3, SQOR,
SPARC, LPIN2, NBPF8, RMC1, EXOSC1, POLE4, CIB1, AMN1, UQCC2, IFFO2, UNC13B, SIRT2, DNAJB6, ABCF2-H2BK1, CAPNS1, NUDT6, ZNF239, CEP83, MRPS5, MRPL23, VAMP8, NDUFC1, IMPA1, SUGP2, SGO2,
NDUFA3, OSTM1, RWDD1, EPB41L2, RPAIN, TFF3, IAH1, NCOA3, PPP1R3F, TRIM68, ZNF347, CEP170, LETMD1, RPS27L, POPDC3, IGFBP2, MSRB3, MRPL21, ZNF226, DLL3, RPS19BP1, CDK19, TIMM17A, FHL2, FERMT2
